Organism: Homo sapiens
Source: Enrichr library LINCS L1000 Chem Pert
Set type: genes differentially expressed after treatment with a drug or compound
Resource: https://clue.io/

Up-regulated or higher (116):
- AAK1 (AP2 associated kinase 1)
- AASS (aminoadipate-semialdehyde synthase)
- ABCA4 (ATP binding cassette subfamily A member 4)
- ABCC6 (ATP binding cassette subfamily C member 6)
- ACO2 (aconitase 2)
- ACTG1 (actin gamma 1)
- ADCY2 (adenylate cyclase 2)
- ADH5 (alcohol dehydrogenase 5 (class III), chi polypeptide)
- ADRA2B (adrenoceptor alpha 2B)
- AK2 (adenylate kinase 2)
- AKR1A1 (aldo-keto reductase family 1 member A1)
- ALG8 (ALG8 alpha-1,3-glucosyltransferase)
- ANP32A (acidic nuclear phosphoprotein 32 family member A)
- AP2S1 (adaptor related protein complex 2 subunit sigma 1)
- APOC4 (apolipoprotein C4)
- APOE (apolipoprotein E)
- AQP1 (aquaporin 1 (Colton blood group))
- ARHGEF3 (Rho guanine nucleotide exchange factor 3)
- ASRGL1 (asparaginase and isoaspartyl peptidase 1)
- ATP11A (ATPase phospholipid transporting 11A)
- BCLAF1 (BCL2 associated transcription factor 1)
- BHLHE40 (basic helix-loop-helix family member e40)
- BIRC2 (baculoviral IAP repeat containing 2)
- BIRC5 (baculoviral IAP repeat containing 5)
- C2CD5 (C2 calcium dependent domain containing 5)
- CACNG4 (calcium voltage-gated channel auxiliary subunit gamma 4)
- CACNG5 (calcium voltage-gated channel auxiliary subunit gamma 5)
- CALU (calumenin)
- CAPN10 (calpain 10)
- CAV2 (caveolin 2)
- CCDC86 (coiled-coil domain containing 86)
- CCL25 (C-C motif chemokine ligand 25)
- CCR9 (C-C motif chemokine receptor 9)
- CD244 (CD244 molecule)
- CDC40 (cell division cycle 40)
- CDH3 (cadherin 3)
- CDHR1 (cadherin related family member 1)
- CEP76 (centrosomal protein 76)
- CKB (creatine kinase B)
- CLN8 (CLN8 transmembrane ER and ERGIC protein)
- COPZ2 (coat protein complex I subunit zeta 2)
- CPD (carboxypeptidase D)
- CRYGB (crystallin gamma B)
- CRYGC (crystallin gamma C)
- CXCR3 (C-X-C motif chemokine receptor 3)
- DDX52 (DExD-box helicase 52)
- DHRS12 (dehydrogenase/reductase 12)
- DHRS7 (dehydrogenase/reductase 7)
- DNTTIP2 (deoxynucleotidyltransferase terminal interacting protein 2)
- DSG2 (desmoglein 2)
- DYNC2LI1 (dynein cytoplasmic 2 light intermediate chain 1)
- EDA2R (ectodysplasin A2 receptor)
- EIF1AX (eukaryotic translation initiation factor 1A X-linked)
- EIF4B (eukaryotic translation initiation factor 4B)
- EPM2A (EPM2A glucan phosphatase, laforin)
- ERLIN1 (ER lipid raft associated 1)
- FBXL12 (F-box and leucine rich repeat protein 12)
- FLJ42627 (uncharacterized LOC645644)
- FOXRED2 (FAD dependent oxidoreductase domain containing 2)
- GCLC (glutamate-cysteine ligase catalytic subunit)
- GNAI3 (G protein subunit alpha i3)
- GPR107 (G protein-coupled receptor 107)
- GRN (granulin precursor)
- GTF2H3 (general transcription factor IIH subunit 3)
- HDGFL3 (HDGF like 3)
- HIC2 (HIC ZBTB transcriptional repressor 2)
- HIGD2A (HIG1 hypoxia inducible domain family member 2A)
- HNF4A (hepatocyte nuclear factor 4 alpha)
- HNF4G (hepatocyte nuclear factor 4 gamma)
- HOMER2 (homer scaffold protein 2)
- HOXA1 (homeobox A1)
- HSD17B11 (hydroxysteroid 17-beta dehydrogenase 11)
- INF2 (inverted formin 2)
- IRS4 (insulin receptor substrate 4)
- ITGA4 (integrin subunit alpha 4)
- ITPR1 (inositol 1,4,5-trisphosphate receptor type 1)
- IVNS1ABP (influenza virus NS1A binding protein)
- JPT2 (Jupiter microtubule associated homolog 2)
- JUN (Jun proto-oncogene, AP-1 transcription factor subunit)
- KIR2DS5 (killer cell immunoglobulin like receptor, two Ig domains and short cytoplasmic tail 5)
- MAP1A (microtubule associated protein 1A)
- MNAT1 (MNAT1 component of CDK activating kinase)
- MPC2 (mitochondrial pyruvate carrier 2)
- NOSIP (nitric oxide synthase interacting protein)
- NOTCH1 (notch receptor 1)
- NPEPL1 (aminopeptidase like 1)
- NRG1 (neuregulin 1)
- NUDT7 (nudix hydrolase 7)
- PAX4 (paired box 4)
- PCGF2 (polycomb group ring finger 2)
- PLCE1 (phospholipase C epsilon 1)
- PLXNA1 (plexin A1)
- PTK2B (protein tyrosine kinase 2 beta)
- RAP1GAP (RAP1 GTPase activating protein)
- REEP4 (receptor accessory protein 4)
- RHOV (ras homolog family member V)
- RPA1 (replication protein A1)
- RREB1 (ras responsive element binding protein 1)
- RRP1B (ribosomal RNA processing 1B)
- SLC27A3 (solute carrier family 27 member 3)
- SORBS3 (sorbin and SH3 domain containing 3)
- SOX11 (SRY-box transcription factor 11)
- SYK (spleen associated tyrosine kinase)
- TAF4 (TATA-box binding protein associated factor 4)
- TCAF1 (TRPM8 channel associated factor 1)
- TCERG1 (transcription elongation regulator 1)
- TDP2 (tyrosyl-DNA phosphodiesterase 2)
- TLCD3A (TLC domain containing 3A)
- TMCO1 (transmembrane and coiled-coil domains 1)
- TNFRSF11B (TNF receptor superfamily member 11b)
- TRIM13 (tripartite motif containing 13)
- UBQLN2 (ubiquilin 2)
- UNC93B1 (unc-93B1 regulator of TLR signaling)
- USP15 (ubiquitin specific peptidase 15)
- XPNPEP1 (X-prolyl aminopeptidase 1)
- ZWINT (ZW10 interacting kinetochore protein)

Down-regulated or lower (39):
ADAMTS2 ADCK2 ADGRA2 AFF1 AHCYL2 AHI1 ARMCX6 ASGR1 AVEN BLOC1S1 C6orf62 CEP135 COL18A1 COPB2 COX7A2 COX7B DAXX DDX27 EED EGFR GFPT1 GMIP GNA12 GRM4 HAP1
HESX1 HTR3A IL16 IPO13 MELK MTCL1 PGAP4 RAI14 RRN3 TEAD3 TUBB6 XBP1 ZNF274 ZNF862

Gene list: CPC006 HCC515 6H-salermide-120.0
